Organism: Homo sapiens
Source: Harmonizome dataset Tahoe Therapeutics Tahoe 100M Perturbation Atlas
Set type: drug perturbation
Association: gene-drug perturbation associations by differential expression of gene following drug perturbation
Measurement: gene expression by RNA-seq

Increased expression (100):
KCNMA1, PTPRM, ASPH, HERC4, FNIP1, CAMTA1, THSD4, CEMIP, TTC3, PPP6R3, AGAP1, PDLIM5, SAMD4A, FNDC3B, INTS6, HIVEP2, PUM2, GBE1, DSCAM, KANSL1, HSPA5, USP34, SEC31A, KDM6A, SUMF1,
TBC1D22A, DTNA, SLTM, DYRK1A, PTPRJ, PTK2, MARK3, GLS2, DNAJC3, ZNF638, ZC3H11A, ZFC3H1, TAS2R14, HELZ, YEATS2, HYOU1, HOMER1, NBAS, GULP1, CTBP2, HDLBP, SUCO, ANKRD11, ANKRD10, SPIRE1,
OGT, NPAS2, PPFIA1, OGA, SEC24D, MYH9, SCEL, MACF1, TMEM39A, CNOT1, AFDN, ARFGEF2, COG5, PMM2, DENND4A, SMG1, RAPGEF2, ATP2A2, BIRC6, GIGYF2, XRRA1, EWSR1, CLTC, LRP12, ALG13,
AEBP2, TM9SF2, VTI1A, TANC2, CAPZA2, UVRAG, CATSPERB, TENT2, NGLY1, SEPTIN2, RPL4, PDIA5, APBB2, TFG, MCU, RCOR1, GRB10, FBXW7, MYO5C, FAM13A, PGM3, UBR5, USP53, EP300, HSP90B1

Decreased expression (100):
GAPDH, ERO1A, TMSB10, FTH1, MT2A, NDRG1, TXNRD1, GPRC5A, FTL, PHLDA1, LOC112694756, S100A10, LDHA, RPS3, PKM, EGR1, CYP24A1, AKR1C1, SEC61G, RPLP1, CXCL8, TPT1, CAV1, NAMPT, PABPC1,
RPL35A, ACTG1, RPS8, OSMR, PTMA, B2M, SLC38A1, RPS25, ANXA2, RPS6, CES1, CST3, RPL37A, LAMA4, RPL31, RPS12, ENO1, CEACAM6, CPE, ATP1B1, RPS24, STC1, BTG1, RPL34, IGFBP3,
SLC25A37, MYL12A, PDE4D, EIF1, IFI6, MT1X, RPL12, AREG, RPS27A, RPLP0, RPL19, HLA-B, RPS27, LRP1B, S100P, NFKBIA, RPS29, S100A11, YWHAZ, PTGS2, NR4A2, RPS19, RPL30, RPL11, RNF213,
RPLP2, CEACAM5, RPS23, RPS17, ELF3, RPL37, SEMA4B, RPS14, RPL26, S100A6, CIB1, S100A9, RPL8, P4HB, GRAMD1B, CALM1, RPL36, HMGA1, IER3, ID1, RACK1, MCL1, KRT18, RPL23, BIRC3

Set: Imiquimod (maleate)_NCI-H1573
Imiquimod (maleate) perturbation in NCI-H1573 cell line (Tahoe Therapeutics)
